# CPC013 PC3 24H-BRD-K23657553-10.0

Organism: Homo sapiens
Source: Enrichr library LINCS L1000 Chem Pert
Set type: genes differentially expressed after treatment with a drug or compound
Resource: https://clue.io/

Up-regulated or higher (20):
ANAPC5, ASCL1, ATP5PO, BMAL1, BRAP, BUB1, CHRDL1, CHRNG, DBP, DSG2, EP400, ETF1, GNG5, IGFBP1, JUN, NFX1, NSUN6, VIPAS39, ZWILCH, ZWINT

Down-regulated or lower (8):
- AXIN1 (axin 1)
- CAT (catalase)
- ELOVL6 (ELOVL fatty acid elongase 6)
- ERBB2 (erb-b2 receptor tyrosine kinase 2)
- GDI2 (GDP dissociation inhibitor 2)
- IFT122 (intraflagellar transport 122)
- LRP10 (LDL receptor related protein 10)
- ZNF862 (zinc finger protein 862)
